Organism: Homo sapiens
Source: Harmonizome dataset LINCS L1000 CMAP Signatures of Differentially Expressed Genes for Small Molecules
Set type: small molecule perturbation
Association: gene-small molecule associations by differential expression of gene following small molecule perturbation
Measurement: gene expression by L1000 assay

Increased expression (38):
CBR3, PLA2G2A, C6orf62, SFN, ELANE, CXCL8, S100P, MSLN, AKR1C3, LCN2, GPX2, MPO, LPAR1, ABHD4, C1S, ADIRF, AKR1C2, GCLM, CHI3L1, PRDX2, OLFM4, KLF5, MT1M, ISLR, DUSP1,
1060P11.3, CXCL1, HMOX1, IGFBP7, HSPA1A, SLC7A11, C3, FOSL1, PTX3, AKR1C1, TCEAL9, IGKV4-1, ODC1

Decreased expression (21):
- ARHGDIB (Rho GDP dissociation inhibitor beta)
- C7 (complement C7)
- DMXL2 (Dmx like 2)
- FBP1 (fructose-bisphosphatase 1)
- GOLGA8A (golgin A8 family member A)
- GOLGA8B (golgin A8 family member B)
- HEY1 (hes related family bHLH transcription factor with YRPW motif 1)
- HOXB6 (homeobox B6)
- HOXB7 (homeobox B7)
- IFIT1 (interferon induced protein with tetratricopeptide repeats 1)
- IGFBP5 (insulin like growth factor binding protein 5)
- ITPR1 (inositol 1,4,5-trisphosphate receptor type 1)
- LMO3 (LIM domain only 3)
- MAGEA3 (MAGE family member A3)
- MARCKS (myristoylated alanine rich protein kinase C substrate)
- MTA1 (metastasis associated 1)
- NHERF1 (NHERF family PDZ scaffold protein 1)
- PRAME (PRAME nuclear receptor transcriptional regulator)
- RGS10 (regulator of G protein signaling 10)
- SULT1C2 (sulfotransferase family 1C member 2)
- TNFSF10 (TNF superfamily member 10)

Set: BRD-K24426149_-666_MCF7_6.0_h_10.0_um
